Organism: Homo sapiens
Source: CM4AI KOLF21J CRISPRi Gene Perturbation Atlas, Harmonizome

Up-regulated genes (232):
ACAT1 ADAMTS3 ADAMTSL5 ADRA2C ADRB2 ALDH3B2 ALG10B ANGPTL8 ARMH1 ASAP2 ATP6V0D2 ATP7A BMP2 BUD13 C17orf113 C1orf87 C5AR2 CA1 CACNG1 CAPSL CCDC187 CCDC81 CCL23 CCR1 CCR9
CD93 CDCA8 CELF6 CFAP36 CFAP45 CFAP97D2 CFB CFHR3 CH25H CHI3L2 CHRDL2 CHST5 CLCF1 CLDN22 CLIP4 COPZ2 CSRP3 CTXND2 CYP26B1 CYP2D6 CYP4A22 CYSLTR1 DCST1 DCTN5 DDX4
DHRS9 DLD DOK2 DQX1 DRD1 DRD3 DUOX2 EGLN3 EGR3 EHD2 EIF3CL ELFN2 EOMES ERBIN ERCC6 ERF FAM221B FAM237A FAM90A12 FGD2 FGF6 FGFBP2 FNDC9 FOXS1 FREY1
FRK FUT3 FXYD3 GABRD GBP4 GCM1 GFI1 GGACT GIPC3 GLRA3 GOLGA6B GPR101 GSTT2B GUCY2C H3C11 HEATR9 HEPN1 HMGCS2 HPGDS HSPB9 IL12A IL12RB1 IL19 IL36R INSRR
KCNE1 KCNJ9 KCNK18 KCTD6 KCTD7 KLK12 KLK7 KRT13 KRT3 KRT72 LGI3 LIPC LOC102723564 LOC124900192 LRRC25 LRRC31 LRRC37A3 LRRC53 LYVE1 MAB21L2 MAGIX MB MEIG1 MGP MIP
MLXIPL MMS19 MPP2 MPP4 MPV17 MSLN MYH13 MYOM3 NAPSA NAXE NDP NEUROD2 NOG NRN1 NUP88 NUTM2D ONECUT3 OPRL1 OR51M1 OR52E6 OR5A2 OTP P2RY4 PAGE4 PATE3
PGAM4 PGAP6 PGBDF PGM5 PHACTR3 PHYHIPL PIH1D1 PIWIL1 POTEF POTEJ POU5F1B PPP6R2 PRDM13 PRG2 PRL PRR35 PSCA PTGER1 PTPN20 PTPN22 PTPRR PXT1 RAET1E RASL10A RBP4
RFPL2 RNASE13 RNF112 ROPN1 RPEL1 RS1 RTCB SDHB SDSL SEC14L1 SERPINA2 SFTPB SHE SLC13A1 SLC16A4 SLC24A5 SLC25A31 SLC2A5 SLCO5A1 SMU1 SMYD1 SOX14 SP5 SPATA46 SPNS3
STYX SULT1C3 TAF7L TBC1D21 TCTN1 TECTB TEKT1 TEKT5 TEX15 TEX29 TGM3 THEMIS TM4SF20 TMEM132D TMEM45B TREX2 TRIM60 TRIM73 TRUB1 UBE2H UBFD1 USP32 VIT VN1R2 WFDC13
XKR3 ZAR1L ZBTB44 ZIC4 ZMYND10 ZNF516 ZNF98

Silenced gene: SAMD8
